Organism: Homo sapiens
Source: Harmonizome dataset LINCS L1000 CMAP Chemical Perturbation Consensus Signatures
Set type: small molecule perturbation
Association: gene-small molecule associations by differential expression of gene following small molecule perturbation
Measurement: gene expression by L1000 assay

Increased expression (5):
- HHAT (hedgehog acyltransferase)
- TBC1D31 (TBC1 domain family member 31)
- ATP2C2 (ATPase secretory pathway Ca2+ transporting 2)
- MAP2K6 (mitogen-activated protein kinase kinase 6)
- ROBO1 (roundabout guidance receptor 1)

Decreased expression (29):
RPS6, RPL17, RPL22, RPL28, RPL18, RPL24, RPL6, RPL4, RPL3, RPS29, POLR2I, CYP2C9, HAO2, NACA, EEF1A1, RPL11, TPT1, RPS13, RPL8, ENPEP, KIR2DS4, RPSA, PRG4, RPS14, RPS7,
RPS3A, RC3H2, CYP2C18, RPS21

Gene list: BRD-K09880340
